# AZD1390_COLO 205

Organism: Homo sapiens
Source: Harmonizome dataset Tahoe Therapeutics Tahoe 100M Perturbation Atlas
Set type: drug perturbation
Association: gene-drug perturbation associations by differential expression of gene following drug perturbation
Measurement: gene expression by RNA-seq

AZD1390 perturbation in COLO 205 cell line (Tahoe Therapeutics)

Increased expression (100):
- LCN2 (lipocalin 2)
- B2M (beta-2-microglobulin)
- LOC102724023 (glutamine amidotransferase class 1 domain containing 3B)
- MACC1 (MET transcriptional regulator MACC1)
- LYZ (lysozyme)
- SPTBN1 (spectrin beta, non-erythrocytic 1)
- EPSTI1 (epithelial stromal interaction 1)
- ATP11A (ATPase phospholipid transporting 11A)
- SLC12A2 (solute carrier family 12 member 2)
- RUNX1 (RUNX family transcription factor 1)
- TXNIP (thioredoxin interacting protein)
- IFI27 (interferon alpha inducible protein 27)
- MUC13 (mucin 13, cell surface associated)
- RABGAP1L (RAB GTPase activating protein 1 like)
- MX1 (MX dynamin like GTPase 1)
- EPHB2 (EPH receptor B2)
- NFE2L2 (NFE2 like bZIP transcription factor 2)
- ZMYND8 (zinc finger MYND-type containing 8)
- B4GALT5 (beta-1,4-galactosyltransferase 5)
- TRIM2 (tripartite motif containing 2)
- MGAT5 (alpha-1,6-mannosylglycoprotein 6-beta-N-acetylglucosaminyltransferase)
- PTBP3 (polypyrimidine tract binding protein 3)
- FTH1 (ferritin heavy chain 1)
- ELF3 (E74 like ETS transcription factor 3)
- IFI6 (interferon alpha inducible protein 6)
- RHOBTB3 (Rho related BTB domain containing 3)
- ARHGAP26 (Rho GTPase activating protein 26)
- PLA2G2A (phospholipase A2 group IIA)
- ITGA6 (integrin subunit alpha 6)
- FTL (ferritin light chain)
- MX2 (MX dynamin like GTPase 2)
- CHST11 (carbohydrate sulfotransferase 11)
- SNTB1 (syntrophin beta 1)
- GMDS (GDP-mannose 4,6-dehydratase)
- TSC22D1 (TSC22 domain family member 1)
- FHL2 (four and a half LIM domains 2)
- SPATS2L (spermatogenesis associated serine rich 2 like)
- TMC5 (transmembrane channel like 5)
- SMAD3 (SMAD family member 3)
- TTC39B (tetratricopeptide repeat domain 39B)
- SPATA13 (spermatogenesis associated 13)
- EGLN3 (egl-9 family hypoxia inducible factor 3)
- TIPARP (TCDD inducible poly(ADP-ribose) polymerase)
- AKAP13 (A-kinase anchoring protein 13)
- EXT1 (exostosin glycosyltransferase 1)
- FNIP2 (folliculin interacting protein 2)
- LY6E (lymphocyte antigen 6 family member E)
- TMEM123 (transmembrane protein 123)
- SREBF2 (sterol regulatory element binding transcription factor 2)
- SLC2A1 (solute carrier family 2 member 1)
- OARD1 (O-acyl-ADP-ribose deacylase 1)
- IFITM3 (interferon induced transmembrane protein 3)
- LOC112694756 (uncharaterized LOC112694756)
- ZNRF3 (zinc and ring finger 3)
- MYO10 (myosin X)
- VEGFA (vascular endothelial growth factor A)
- SRRM2 (serine/arginine repetitive matrix 2)
- PTGR1 (prostaglandin reductase 1)
- RNF149 (ring finger protein 149)
- BMP4 (bone morphogenetic protein 4)
- CCNL1 (cyclin L1)
- MEIS2 (Meis homeobox 2)
- PABPC1 (poly(A) binding protein cytoplasmic 1)
- PRRC2C (proline rich coiled-coil 2C)
- LGALS3BP (galectin 3 binding protein)
- LIMA1 (LIM domain and actin binding 1)
- DSTN (destrin, actin depolymerizing factor)
- DNM2 (dynamin 2)
- HSP90AA1 (heat shock protein 90 alpha family class A member 1)
- ATP10B (ATPase phospholipid transporting 10B (putative))
- MYO1E (myosin IE)
- PARP8 (poly(ADP-ribose) polymerase family member 8)
- OCLN (occludin)
- N4BP2L2 (NEDD4 binding protein 2 like 2)
- KMT2E (lysine methyltransferase 2E (inactive))
- CST3 (cystatin C)
- SH3PXD2A (SH3 and PX domains 2A)
- PIAS1 (protein inhibitor of activated STAT 1)
- HLA-A (major histocompatibility complex, class I, A)
- FAT1 (FAT atypical cadherin 1)
- RPL21 (ribosomal protein L21)
- STK24 (serine/threonine kinase 24)
- PARP9 (poly(ADP-ribose) polymerase family member 9)
- SEPTIN9 (septin 9)
- SIPA1L3 (signal induced proliferation associated 1 like 3)
- RALGAPA2 (Ral GTPase activating protein catalytic subunit alpha 2)
- CDC42SE2 (CDC42 small effector 2)
- DSCAM (DS cell adhesion molecule)
- RBCK1 (RANBP2-type and C3HC4-type zinc finger containing 1)
- TMEM51 (transmembrane protein 51)
- YAP1 (Yes1 associated transcriptional regulator)
- SSH2 (slingshot protein phosphatase 2)
- PKM (pyruvate kinase M1/2)
- SCD (stearoyl-CoA desaturase)
- TPI1 (triosephosphate isomerase 1)
- PDIA3 (protein disulfide isomerase family A member 3)
- EHF (ETS homologous factor)
- TMEM62 (transmembrane protein 62)
- UGCG (UDP-glucose ceramide glucosyltransferase)
- SRSF4 (serine and arginine rich splicing factor 4)

Decreased expression (100):
TPT1 CYP3A5 ANXA2 LMO7 INTS6 HSPA5 HSP90B1 SQSTM1 FNDC3B TM4SF19 ANKRD10 HCN1 SDC4 PLSCR2 DNAJC3 MUC20 BTBD9 ITGA2 CANX GULP1 RSAD2 PHF3 PARP14 NFAT5 GOLGB1
RAB7A TM4SF1 RPL26 AHNAK SEC31A NABP1 ERRFI1 PLAUR LAMA4 WSB1 MCTP1 LAMB3 EZR JAK1 MBNL2 POU2F2 FNIP1 ZSWIM6 TOP1 ANKHD1 DCBLD2 AP3B1 POF1B CD55 RPS8
HNRNPH1 CTNNA1 VPS37B HM13 EFNB2 MCU C6orf132 SPAG9 PLEKHM1 RPL7L1 RABGEF1 NUFIP2 MT2A PITPNC1 DDX60 RPS27A RPL37A HDLBP RPS12 SCFD1 CAPN8 H1-0 SLC38A2 NUP98 UBAP2
VMP1 ZNF432 HKDC1 BLZF1 SETX DOCK5 RPS24 ZC3HAV1 GCC2 AFF4 UGDH SERPINB1 DHRS3 UTRN ARHGAP27 UFM1 RPL34 USP53 ZCCHC7 VIM ARL6IP1 DSG2 CAPN2 STAT1 LARP1B
